Organism: Homo sapiens
Source: CM4AI KOLF21J CRISPRi Gene Perturbation Atlas, Harmonizome

Up-regulated genes (34):
- PICALM (phosphatidylinositol binding clathrin assembly protein)
- MYC (MYC proto-oncogene, bHLH transcription factor)
- SRGAP2 (SLIT-ROBO Rho GTPase activating protein 2)
- CCDC92B (coiled-coil domain containing 92B)
- ANAPC1 (anaphase promoting complex subunit 1)
- RRP1 (ribosomal RNA processing 1)
- EARS2 (glutamyl-tRNA synthetase 2, mitochondrial)
- IRF2BPL (interferon regulatory factor 2 binding protein like)
- FADD (Fas associated via death domain)
- SLC38A4 (solute carrier family 38 member 4)
- NCS1 (neuronal calcium sensor 1)
- PSMD12 (proteasome 26S subunit, non-ATPase 12)
- AGAP3 (ArfGAP with GTPase domain, ankyrin repeat and PH domain 3)
- E2F5 (E2F transcription factor 5)
- VEPH1 (ventricular zone expressed PH domain containing 1)
- PREPL (prolyl endopeptidase like)
- EPC1 (enhancer of polycomb 1)
- SUCLA2 (succinate-CoA ligase ADP-forming subunit beta)
- ZNF133 (zinc finger protein 133)
- UCP2 (uncoupling protein 2)
- MRPL1 (mitochondrial ribosomal protein L1)
- CDR2 (cerebellar degeneration related protein 2)
- RALBP1 (ralA binding protein 1)
- UNC13B (unc-13 homolog B)
- MAK16 (MAK16 homolog)
- PMF1 (polyamine modulated factor 1)
- BLOC1S5 (biogenesis of lysosomal organelles complex 1 subunit 5)
- PHF12 (PHD finger protein 12)
- PDLIM5 (PDZ and LIM domain 5)
- VPS29 (VPS29 retromer complex component)
- TMEM150A (transmembrane protein 150A)
- TGFBR1 (transforming growth factor beta receptor 1)
- FRMPD4 (FERM and PDZ domain containing 4)
- PIGU (phosphatidylinositol glycan anchor biosynthesis class U)

Silenced gene: RUVBL2
